Organism: Homo sapiens
Source: Harmonizome dataset LINCS L1000 CMAP CRISPR Knockout Consensus Signatures
Set type: gene perturbation
Association: gene-gene associations by differential expression of gene A following perturbation of gene B
Measurement: gene expression by L1000 assay

Increased expression (250):
TYRP1, DNMT3A, PITX3, CCL20, ATF3, PMEL, WT1, STEAP1, AMDHD2, FOSL2, BCL2A1, RNF167, TYR, FGFR1, GLOD4, EGR3, ANK2, CLGN, CAPN3, PRAME, DCT, FABP7, SCG5, MAL, CCN3,
ZDHHC6, FAM171A1, SELL, LCP1, NSG1, TNFAIP3, TSPYL5, ARMCX1, ZIC1, ARID4A, RGS4, RRAGD, LTF, LCN2, CDH2, MLF1, SERPINB2, MLANA, LORICRIN, SNHG32, GPM6B, PRUNE2, MYO5A, EMX2, ARG1,
S100P, GREB1, ATOX1, OSTM1, PLP1, PDZRN3, RPP40, NPC2, IFI44, PHACTR1, GPR137B, PFKP, MAP1LC3B, F2RL1, ATP5MJ, BABAM2, MYO1C, TFF1, TMOD1, FCN1, PLAGL1, PLGRKT, ALDH1A2, TREM1, RGS20,
TIMM22, STAT1, MDK, VCAM1, CALML5, HSPA2, CCNB1IP1, SNCA, BBOX1, TIMM9, STK38L, PTP4A1, TP53I3, CRIPT, RORA, ZNF410, GYG1, PLAT, KRT10, SLC7A7, HAL, SLC12A1, ODC1, OPTN, PEPD,
MUC16, HERC5, HTRA1, MLPH, SLC25A16, ATP5F1C, FAR2, PIP4K2A, LXN, C14orf132, GCH1, NPY, LGALS2, QPCT, PHLDA2, CXCL12, CD200, SUGCT, SERPINE2, POLB, CD69, ADO, ARL8B, PBLD, DNAJC12,
AP1S2, TSNAX, MBD1, PEA15, PHYH, PNMA2, PUF60, BIRC3, CXCL8, PDLIM3, MX1, GBA1LP, CST6, ABCA12, IFI44L, MAP2K5, SLC4A4, PIP5K1A, SPON1, MYB, SRPX, SST, DES, ITGAM, GM2A,
EGR2, ISG20, NAV3, SMPDL3A, MRPL33, IFIH1, CLDN8, IDI1, RIPK2, RGS1, DNTT, PSMB9, MAFF, SLC45A2, PARD3, RELB, TUBB2A, PRKCQ, THBS1, POLDIP2, EYA2, ACP3, ARMCX6, MREG, COX7A2L,
CEP15, GRN, MPC1, MMP8, MACIR, DYRK4, DDX11, S100A9, CCL22, PPP2R3C, SEC13, RBKS, IFIT1, ITGA4, CNN1, ATP6V1E1, YPEL5, SATB2, CNIH3, HSPA12A, LCK, DHRS7, ADA, MEN1, AKT3,
LGALS9, RGS10, SOAT1, TXNL4B, ARL6IP5, EPHB2, PRKCB, CDKN1A, TPM4, C1orf54, CDHR1, BST1, FYB1, DEPTOR, CD3D, SERPINB8, CELF2, SH3BGR, GALNT1, ICAM2, REG1A, CEACAM8, TCL1A, IQGAP2, CRYL1,
GABARAPL2, FKBP11, GPR183, IFT20, CXCL5, CLDN10, GCA, GOLGA7, KRT2, GSDME, BCHE, CGGBP1, COMMD9, CCL21, ADRA2A, ACVR2A, LSP1, DOK5, DUSP22, DEFA4, HSD11B2, PARL, PTGER3, TNIP1, TSPAN8

Decreased expression (249):
ID1, TM9SF3, SIRT3, ALDH1A1, CASP2, CLU, ITGA6, CFD, DNAJA3, VWF, CASP10, MET, LYZ, RGS5, AQP1, RGCC, ADCY9, KRT19, TIMP3, MSANTD2, NFATC3, PTK2, PRDX2, CD163, TMT1A,
HELLS, SEC14L1, BEX1, GAPDH, CEACAM5, CFH, KRT18, FASN, PTPRN2, CAV1, SYNGR3, BGN, SDC2, CRK, DOCK9, TNS3, LMO3, DYNLL1, FLT1, FGFR3, HIP1, ZNF395, PTPN13, MPZL2, DNMT1,
SPARCL1, PDGFC, TFPI, CAV2, ADGRF5, RHOBTB3, GLUL, NDNF, APLP2, SELENOP, LRP8, TSPAN13, PTCH1, TBL1XR1, CADM1, ADIRF, CNOT4, PDIA4, SEPTIN10, PPL, KAZN, OLFM1, MGP, TENT4A, SPRR3,
SDC4, PSMD11, GTSE1, STEAP3, PIP, FOXF1, TP63, KPNB1, FSTL1, CTSZ, MECOM, PHACTR2, NTRK2, MYH11, EIF5A, FBLN2, SYNE2, SCAF11, ZKSCAN1, CBX1, LY6E, IFITM1, CLEC2B, RXRA, NEMP1,
ZNF665, SMARCC2, TXNIP, AXL, SNX1, C1orf56, HNRNPA2B1, TGFB1, TAGLN, ELN, ZHX2, DKK1, MTCL1, ZNF264, CEBPA, EXPH5, CACNA2D2, ZBTB20, KMT2A, MAP7, LUC7L3, MMP1, FAM13A, A2M, KRT5,
SLC29A1, SERPINB5, INSR, RBPMS, ANXA1, SKP2, ZNF160, CDH3, CYP2B6, ACTB, KCNJ15, AMH, TIMP1, SLC35D1, TLE2, LIMCH1, DSG3, KANK1, ACTN4, ADM, ZNF652, TUBGCP4, TMEM204, DCAF10, MT1E,
EIF2S3, MGLL, DUOX2, LMNB2, PRKD2, PAXIP1, PCYOX1, FBLN1, MAOA, BLNK, BAZ2A, RAPGEF2, FBXW12, PLXNB2, MMP2, CUX1, KCNJ2, NIPBL, C1QA, AP2A2, HMGB1, SLC26A2, ATAD2, TXLNA, CFI,
CBX6, HNRNPA3, TNK2, PDZD2, SOWAHC, SCGN, PBX1, CX3CL1, HIC2, ADAM9, SQLE, MXRA5, AURKB, PRKCZ, STK39, COL2A1, TNPO3, GPSM2, PLIN1, FUT1, UBE2H, COL3A1, PLEKHM1, DIXDC1, VTCN1,
PAPSS1, ZMIZ1, EPS8L2, AMOTL2, NMU, NAP1L4, SLCO4A1, MED13, TENM1, TMEM41B, PERP, TRPS1, LUC7L2, CREB3L2, EZR, DYNC1LI2, GPRC5A, NKX2-1, PTBP1, GLTP, FAM193A, GNA11, GPRC5C, SCD5, PUM1,
ISYNA1, GAREM1, PRR11, SCD, CPT1A, TCF20, TOB1, SRSF4, AKR1C1, FOXF2, SH2B2, PPFIBP2, CBS, TOB2, AKAP1, C1QB, KIF18B, TK1, BMP2, KRT14, SLIT2, PNISR, ABCC1, ARHGEF40

Gene list: SLC25A22
solute carrier family 25 (mitochondrial carrier: glutamate), member 22. This gene encodes a mitochondrial glutamate carrier. Mutations in this gene are associated with early infantile epileptic encephalopathy. Multiple alternatively spliced variants, encoding the same protein, have been identified.[provided by RefSeq, Jul 2010] (NCBI Entrez Gene Database, 79751)
Link: https://ncbi.nlm.nih.gov/gene/79751
